# LBX2

Organism: Homo sapiens
Source: Harmonizome dataset CM4AI KOLF21J CRISPRi Gene Perturbation Atlas
Set type: gene perturbation
Association: gene-gene perturbation associations by differential expression of gene A following perturbation of gene B
Measurement: gene expression by RNA-seq

ladybird homeobox 2.  (NCBI Entrez Gene Database, 85474)

Increased expression (188):
FNDC1, RERGL, PDE7B, SH2D4B, CD79A, SCGB1A1, AGT, TBC1D28, NACA2, DPRX, OR52A5, SLC46A1, PCDHGB1, GLYATL3, PLEK2, CACNG3, GOLGA8R, DSPP, SIX1, SOST, HRG, CXCL1, ANKRD34A, TOMM20L, DNASE1L2,
HPR, JCHAIN, MYO1G, MRC1, OVCH1, SERPINA10, AVP, TMEM191C, KCNRG, THRSP, SPINT3, ASB17, SIGLEC9, C6orf58, HAS1, PNOC, LRRC53, OR2AG1, TMEM191B, VSX1, UGT1A8, TNFRSF13B, PNPLA1, ASIC4, PRG4,
GATA2, SLC2A2, KY, EIF2S3B, CCDC198, ANKRD40CL, CABCOCO1, GARIN1A, GARIN6, CPHXL, SMIM35, NHERF4, SAMD11, VCX3B, C6, CD274, SQOR, WEE2, CD300LG, IRF5, ZBTB16, TRIM60, EDAR, ZSWIM2, CLIP4,
NR1I3, ZNF575, TFEC, CREB3L3, RGS21, WASH8P, IL26, HAVCR1, TAGLN3, CYP2A6, KLHL6, EHF, NIPAL4, KCNK7, CCL24, CABP5, SMYD1, OR14K1, ACSM4, MC5R, SLITRK1, SLC11A1, POU2AF1, KLHDC1, GPR142,
MOS, RGS4, HSD11B1, SOSTDC1, TP63, ZC3H12D, CHRNA6, EPGN, KLK12, GRIN3B, SEC14L3, AGXT2, GH2, LOXL4, BPIFC, TLDC2, ANGPTL5, RBP4, CHRM4, MMP10, P2RY11, GOSR1, PLA2G10, PLD6, RBM20,
AIFM3, CSNK2A2, RASIP1, ZC3HAV1, ZNF484, MLH3, NRG2, MYO9A, SLC14A2, DCAF13, SUGT1, CTIF, BMP8A, PDF, PROKR1, PDCL2, EXD1, DGKE, ZNF623, TMEM203, FXYD3, ARHGEF25, LMNA, SMPD2, MDH1,
SLC9A2, PARVA, DYM, AIRIM, C10orf105, THOC5, OR2A42, SLC5A8, WDFY2, C2orf78, PSMB5, MYPOP, PRMT7, ZBED11, GPD1L, RNASEK, PEX26, BORCS8, PIAS1, SLIT1, ZNF576, CDC37, MTIF2, WRAP73, ZDBF2,
SMC6, H2AC16, C9orf85, RRAGB, PCDH9, SARS2, ZSCAN23, PPP1R8, NGRN, TULP1, THAP4, SLC25A4, TBC1D14

Decreased expression (96):
MYH7B, MASP2, FGF20, KIF25, FAM89A, TAX1BP1, AMBP, ACTL10, GCOM1, MUC6, PNMA5, AQP1, TAL2, ADAM21, TMEM217, FAM181B, LRRC61, PCDHGA12, SLC37A2, ERMN, LEF1, APOBEC4, STYXL2, OCM, CFAP141,
TMEM238L, GHDC, SPAAR, C1orf202, MAP3K4-AS1, KLK6, CNGB3, CNTN5, CCDC27, FAM209A, PCDHGA1, ENTPD3, GPATCH2L, LOC124902694, ARSA, SLC18B1, LRRC8C, SF3B2, ADAM11, FASTKD2, ZEB2, NAA40, VASN, WDR83OS, CDC42SE2,
CATSPERB, RIPOR1, GAREM1, C1D, ARID4B, ATRNL1, ZNF263, UBL3, ZNF384, DMAP1, FASTKD1, C1orf210, CHMP4A, EPHA3, CLOCK, SLC47A1, TAF1B, RABEP2, ADAMTS10, ACSL3, SAXO5, MRAP, C2CD2L, MCC, PFN2,
HSD17B2, KCNK13, CNTD1, HUNK, NBPF20, NSFL1C, FANK1, AP5S1, HPS5, MYOF, ONECUT1, VIPAS39, STRADB, TERF2IP, CRIP3, CDKN1A, ARL17B, TSPYL5, HSF2, HCFC1R1, SEC31B
